Organism: Mus musculus
Source: Enrichr library RNAseq Automatic GEO Signatures Mouse
Set type: genes differentially expressed between conditions of a GEO RNA-seq study

Up-regulated or higher (250):
Pkdcc, Selenop, Nckap1l, Nab2, Casp4, Adar, Lilrb4b, Fhdc1, Abcc5, Mgst1, Klhl22, Gm43802, Dusp3, Cd53, Hycc1, Socs1, H2-T23, Fam234a, Dram2, Nat8l, Trim56, Glrx, Rusc2, Sp140, Mboat1,
Cd300lf, Kat2b, Sptssb, Grina, Oas1a, Oas3, Pparg, Capg, Il13ra1, Cbs, Adipor2, Ly6e, Spats2, Tapbp, C3, H2-T24, Abi3bp, Fbxl2, Gapt, H2-T22, Rigi, Csf1r, Fam162a, Prkar2b, Mcemp1,
Mmp28, Syce2, Mxd1, Bst2, Rab34, Clec7a, Clec10a, Eeig2, Klf2, Gbp5, Ifi27, Gsn, Sdc1, Apobec1, Prr5l, Parp10, Egln3, Itgb2, Acadm, Ly6a, Gas7, Hmox1, Niban1, Plxnb3, Helz2,
Tyrobp, Rtp4, Ccn3, Prex1, Abcg1, Dusp9, Bnip3, Glipr1, Adam8, Ctsb, Myom1, Igtp, Phospho1, F10, Kremen1, Gm2a, Slc36a4, Pkp2, Pira2, Cyp4v3, Flt1, Zbp1, Trim21, Cd36, Irgm2,
Slpi, Id2, Adss1, Prr13, Aplp2, Ccl6, Nrcam, GM14548, Spp1, Fcgr4, Plin2, Mapk7, Nub1, Trim30c, Cdk14, Col6a3, Sdc3, Gbp2, Gns, Cmpk2, Hsd11b1, Stau2, Ifit3, Mocos, Shisa5,
Gpnmb, Gbp3, Tlr13, Arsb, Smtnl2, Sort1, Plxnc1, Atp11a, Olr1, Pirb, Prss16, Ctsc, Ccnd2, Agrn, Samhd1, Usp18, Vsir, Itgam, Gng11, Slfn5, Gbp9, Bcl2a1b, Degs1, Elovl6, Scnn1a,
Calcoco1, Eps8, Vim, Il1r2, Lgals3bp, Oas2, Clu, Serpina3g, Me2, Sp9, Lipa, 1600014C10Rik, Lilrb4a, Osbpl3, Mpeg1, Lyz2, Tnfrsf23, Irgm1, Coro2a, Papss2, Selenbp1, Tln2, Dgat1, Irf9, Lima1,
P2rx7, Slc7a2, Txnip, AB124611, Asb4, Hp, Ttc39b, Klf6, Ptprn, Tpd52, 1700025G04Rik, Aldh3b1, Anxa4, Cdkn1a, Gvin2, Sbf2, Glrp1, Nt5e, Prkch, Ifi27l2a, Stat1, Slc2a13, Myo1f, Csta2, Mt2,
Septin5, Ctss, Lgals3, C3ar1, Ifit1, Oosp1, Tmem229b, Ngp, Trim30a, Cd274, P4ha1, Tnfrsf9, Cybb, Rsad2, Ncoa7, Pygl, Emilin2, Ccr1, Tarm1, Sh2d1b1, Ifi209, Serpinb9g, Sat1, Marchf1, Pgk1,
Lilra6, Map3k15, Apobr, Samsn1, Rap1gap2, Slfn1, Itgb3, Trim12c, Adgrl2, Slc44a1, BC100530, Sorbs1, Pde3b, Lpl, Mmp19, Slfn2, Uba7, Cstdc4, Trim25, Themis2, Ctsa, Golm1, Lipg, Gbp7, Nfkbia

Down-regulated or lower (249):
4930523C07Rik Abcf2 Abhd2 Abi3 Acp3 Acsl5 Akap1 Akr1b1 Alg8 Ankrd13b Apex1 Apobec3 Asah2 B4galt4 BC029722 BC035044 Bcat1 Bcl9l Bdh1 Bend3 Blnk Ca2 Cables1 Camp Capn13
Capn5 Casp7 Cbfa2t3 Cbx6 Ccdc85a Cd14 Cdkn2a Cebpa Cgnl1 Chst11 Chst14 Clec2i Clip1 Col4a2 Col9a1 Cpq Csnk1e Csrp1 Cstf2t Ctbp1 Ctdsp2 Ctso Cyfip2 Cyp4f16 Dach1
Dagla Ddx51 Dhcr24 Dio2 Dlg2 Dtnbp1 Dusp16 Dynll2 Ebf1 Eif2s3x Elane Elovl1 Eme2 Eng Hlf Erap1 Erdr1x Ern1 Ero1b Exoc3 Extl3 F2r F2rl2 F5 Fads1
Fam98b Far2 Fasn Fbln2 Fbxo9 Flt3 Flt3l Fut7 Get1 Gjb3 Glce Gm26992 Gpx3 Gsdmd Gypc H13 H2-D1 H2-K1 Heatr3 Hfe Hipk2 Hnf1b Hsd17b11 Hspa8 Hsph1
Idi1 Igfbp4 Igfbp7 Insig1 Itm2c Jpt2 Kctd12b Khk Kit Klhl6 Ksr1 Kti12 Lcmt2 Ldb1 Lmo4 Lmtk2 Lpcat1 Lpxn Lss Map4k1 Max Mcm3ap Mettl1 Mfng Mgl2
Mllt1 Mmp13 Mreg Mrto4 Muc13 Myb Mybl2 Mycn Myo16 Naip6 Neurl3 Nfix Noc2l Noc4l Nolc1 Nop2 Cnp Nrp1 Nsmaf Nt5c3b Ntng2 Nudt19 Nwd1 Olfml2b P2ry2
P3h1 Pakap Parp14 Pdf Penk Pimreg Plpp5 Polr1b Polr3h Ppm1f Prdx4 Prkcb Prpf19 Psmb8 Psmb9 Psme2 Ptger4 Ptpn7 Pycard Rapgef3 Rasal3 Rbm43 Reps1 Rgs18 Rmdn3
Rnd3 RP24-560O24.2 Rpl7l1 Rrp15 S1pr3 Satb2 Scd1 Scly Sec14l1 Serinc3 Serpinb2 Sestd1 Sfpq Sh3pxd2a Shf Shfl Sigirr Sigmar1 Sipa1l1 Six1 Slc1a4 Slc1a5 Slc25a33 Slc35a4 Slc39a7
Slc7a11 Slc7a5 Slco4a1 Slfn9 Smpdl3a Snx9 Acat2 Sp100 Sp110 Spint1 Spn Sppl2b Srd5a1 Srm Srsf6 Stat4 Steap3 Synj2 Tacr1 Tacstd2 Tada2b Tap1 Tap2 Tapbpl Tbrg1
Tfrc Tgm2 Tgm3 Thbs1 Tiam1 Tmco4 Tmem238 Tnfrsf1b Tnfsf13 Top3b Trim9 Tspan4 Tspyl3 Txnrd1 Vat1l Vwa5a Wdr74 Wsb2 Zc3h7b Zdhhc14 Zdhhc18 Zdhhc8 Zfp773 Zfyve19

Gene list: Differences Wt Irf2 Ko GSE130195 1
Study: GSE130195
